TACC3
Homo sapiens, Harmonizome dataset CM4AI KOLF21J CRISPRi Gene Perturbation Atlas

transforming, acidic coiled-coil containing protein 3. This gene encodes a member of the transforming acidic colied-coil protein family. The encoded protein is a motor spindle protein that may play a role in stabilization of the mitotic spindle. This protein may also play a role in growth a differentiation of certain cancer cells. [provided by RefSeq, Nov 2011] (NCBI Entrez Gene Database, 10460)

Set type: gene perturbation
Association: gene-gene perturbation associations by differential expression of gene A following perturbation of gene B
Measurement: gene expression by RNA-seq

Increased expression (288):
KCND3, ZNF485, INHA, SENP1, PAQR6, PLPPR4, LRRTM3, DPPA3, CCDC60, MGAM, DIO2, SPATA16, EPHX4, NSD1, ZNF804B, NICN1, NRIP3, ILDR1, MTMR11, ZFPL1, JAG2, IL17RC, PCDHGB3, CLEC19A, SH2D6,
OR2AG2, GRHL1, LMO1, C8orf48, TMEM151A, MITF, NRTN, CD96, C7orf25, EQTN, PI15, ZNF207, CTHRC1, SLC46A2, IL22RA1, SPINK2, PRELP, BTK, MAGEA4, ENPP3, LRRC56, TRIL, FTCD, KCNIP3, CCDC38,
ZNF157, PTK7, ATOH8, CHD6, SULT6B1, MRC1, TMC8, SPN, ZNF879, CHRNB4, METTL23, CD164L2, C6orf52, COL8A2, MACF1, KMT2C, XKR9, SSTR3, ASPG, NAGS, MYCT1, MTERF2, CYP4F12, HAS2, ABCG4,
ITIH2, NHSL3, PSPN, FDXACB1, TNNC1, BNC1, ZNF225, ADD3, GIPR, APOBEC3G, TMPRSS4, MYEOV, CMKLR1, ACKR5, MLANA, C4orf50, H1-6, VSIR, CFAP65, DRC10, CFAP144, SAXO4, LINC02798, CCDC194, C1orf202,
ZNF723, CFAP161, C1QTNF12, TAMALIN, CFAP418, INKA1, GPRASP3, TMEM275, WDR93, HID1, PRB2, PCDHA3, SLC35D3, CAPN14, TOLLIP, MIER1, COX7A1, TMEM229A, CPNE4, TIPARP, FOXL2, MYT1L, LHCGR, SLFN11, RHOXF1,
PTPRE, TUBA3D, STARD8, C3, ATP2B2, ZFP3, LENG9, C1QL1, KLRF1, ZNF772, S1PR1, TMEM234, COL6A6, CALCR, PANX2, STAR, IL4I1, LVRN, TFAP2A, FBP1, SLC52A1, NPFFR1, TMED3, CDH15, CLEC4G,
CBX4, CBX7, IRGM, XRRA1, APBB1IP, BCO1, PCDH19, ZNF547, TIGD6, DNAJC19, SLA2, ARHGAP20, F10, GRIN1, OR56A1, HDAC11, EXTL1, MOS, SATL1, S100A14, AQP4, ESYT3, HOGA1, KLK14, ZNF335,
MAP6, RIMKLB, IGSF10, KLHL10, TMEM253, NAT2, ZNF415, SERPINB8, ATP7B, TM4SF18, PCSK2, ZBTB7C, LRRN4, PLA2G6, CFAP126, CDH26, MOG, SRBD1, SPEF2, MAT1A, BBOX1, LSMEM1, NT5DC4, SCUBE3, SDR42E2,
DND1, GTF2H2, PSG8, CD24, CSDC2, GJC1, SLC22A7, MST1R, ANXA9, CASR, OTOGL, ST18, PM20D1, ACAN, KCNH4, FES, BCAS1, EIF3C, CLPSL2, KCNJ10, UAP1L1, TMEM213, DNAH1, ZNF804A, OTOL1,
ACRBP, PRSS27, DHRS1, DHRS2, ANXA2R, RBP2, CD101, KLHL26, ZNF404, CLNK, C17orf78, FSTL4, MAN2B2, ENDOD1, TTBK1, ZNF823, TMEM150B, DCAF12L2, LRRC32, PRSS53, NGFR, ANKRD31, CTAGE15, ZHX1, FICD,
DDX4, RGN, DPEP3, CHRM1, PXT1, UPF3A, MDM2, CCDC22, CALM2, ARHGAP11A, GTF2H1, POM121C, SORL1, PGS1, SETD2, INO80E, GDAP1L1, CORO1A, FBN3, SLC35E2B, ANTXR1, SGPL1, MTFR1, PISD, HIBADH,
RABEP1, NDOR1, ARV1, GSG1L, RPP40, ZFP2, MTBP, CDC50B, MFSD12, CHN2, SLC25A13, ME2, PRPF18

Decreased expression (166):
ESS2, TRIM39, SLC16A5, CDX4, METTL1, ENDOV, PRR5L, DVL1, CACNA2D2, TRAFD1, CABLES2, MRI1, CLGN, ENPEP, TMEM25, RIPOR3, TMEM63C, KDELR3, CHPF, AKNA, RNF31, NDUFA3, PLEKHG1, TES, ISG20L2,
SMARCD3, MAP7D3, DEGS1, PDLIM4, KCNJ8, DNAJA3, NPTX2, CORO7, MMP21, CCDC39, SLC60A1, LEFTY1, PCDH9, C1orf115, MPZ, OFD1, ZBTB33, CCDC30, NDST2, PINLYP, ALOX5, MFSD1, NEDD4, TMPRSS2, TPRA1,
USP6, RIPOR2, EEF1AKMT4, WASHC1, CFAP100, SAMD10, PGRMC1, SIX1, USH1C, GRB7, SLC25A19, FOSL1, ZSWIM7, SH3PXD2A, CATSPER2, ZNF579, ZNF778, ADGRB2, PNMA8C, FBXO34, CALB1, LIMCH1, AKTIP, TMEM109, FGF16,
FGF11, ARHGEF6, FAM163B, DUOX1, LAPTM4A, C11orf68, RAI1, KCNC3, STK10, NLRC5, RFX8, CCDC7, HLA-DOA, ITGA4, EFCAB10, GPRASP1, KCNA3, CNRIP1, ADAMTS17, MTCH2, MDFI, DERL3, ITIH4, SLC25A35, SLC25A22,
PIDD1, RGS2, AMDHD2, LRRC37A3, KCNJ14, TUBB3, SIL1, C5orf24, DMGDH, STAM2, SPATA1, MGAT4A, DPF1, CCNQ, KIF21B, CCDC74A, CDH7, PGAP3, CCN1, NAA16, PPP3R1, ORMDL2, CCDC25, UBL5, TMEM41B,
NIF3L1, RUVBL2, NXNL2, TBC1D9, SLC16A3, IFNAR1, ATP6V0D1, RBM45, HTRA2, DGKQ, RELL2, CREB5, AGPAT3, DLL1, PLA2G7, PRR14, STMN3, EFR3A, GIPC1, ZNF711, HYLS1, ALDH7A1, SOX3, MAPK10, NINL,
MRPS26, TTC39B, MGST3, VPS4A, COPB1, FIS1, PI4KB, GTPBP1, SF3B2, RB1, PREPL, ZWILCH, PTPRJ, RBFOX3, SUPT5H, DCUN1D5
